Gene set: BC-11-LL59_1uM
Species: Homo sapiens
Database: Harmonizome dataset NIBR DRUG-seq U2OS MoA Box Gene Expression Profiles
Description: Dose=1uM, Riluzole, Glutamate Release Inhibitors;K(V)4.3 Channel Blockers;Cystine Glutamate Transporter Inducer;Sodium Channel Blockers targeting SCN5A, SLC1A1, SLC1A3, SLC7A11, KCND3 (Novartis, 5070)
Link: https://pubchem.ncbi.nlm.nih.gov/compound/5070
Set type: drug perturbation
Association: gene-drug perturbation associations by differential expression of gene following drug perturbation
Measurement: gene expression by RNA-seq

Increased expression (9):
- CDC20 (cell division cycle 20)
- TNNT1 (troponin T1, slow skeletal type)
- STOML2 (stomatin like 2)
- PPDPF (pancreatic progenitor cell differentiation and proliferation factor)
- SH2D4B (SH2 domain containing 4B)
- CD59 (CD59 molecule (CD59 blood group))
- MUC5AC (mucin 5AC, oligomeric mucus/gel-forming)
- PPP1R14B (protein phosphatase 1 regulatory inhibitor subunit 14B)
- AP2S1 (adaptor related protein complex 2 subunit sigma 1)

Decreased expression (18):
- ZNF524 (zinc finger protein 524)
- JPT1 (Jupiter microtubule associated homolog 1)
- COA3 (cytochrome c oxidase assembly factor 3)
- VIM (vimentin)
- PRELID3B (PRELI domain containing 3B)
- CCAR2 (cell cycle and apoptosis regulator 2)
- LDLRAD4 (low density lipoprotein receptor class A domain containing 4)
- SLC25A28 (solute carrier family 25 member 28)
- SUMO4 (small ubiquitin like modifier 4)
- NUP107 (nucleoporin 107)
- YEATS2 (YEATS domain containing 2)
- PON2 (paraoxonase 2)
- SRP9 (signal recognition particle 9)
- RPS8 (ribosomal protein S8)
- ASH2L (ASH2 like, histone lysine methyltransferase complex subunit)
- REXO2 (RNA exonuclease 2)
- PGAM4 (phosphoglycerate mutase family member 4)
- DENR (density regulated re-initiation and release factor)
